# Palmatine (chloride)_NCI-H2122

Organism: Homo sapiens
Source: Harmonizome dataset Tahoe Therapeutics Tahoe 100M Perturbation Atlas
Set type: drug perturbation
Association: gene-drug perturbation associations by differential expression of gene following drug perturbation
Measurement: gene expression by RNA-seq

Palmatine (chloride) perturbation in NCI-H2122 cell line (Tahoe Therapeutics)

Increased expression (100):
- DSCAM (DS cell adhesion molecule)
- PDE4D (phosphodiesterase 4D)
- HSP90AA1 (heat shock protein 90 alpha family class A member 1)
- ITGA2 (integrin subunit alpha 2)
- FN1 (fibronectin 1)
- ERO1A (endoplasmic reticulum oxidoreductase 1 alpha)
- HSP90B1 (heat shock protein 90 beta family member 1)
- NR3C1 (nuclear receptor subfamily 3 group C member 1)
- HSP90AB1 (heat shock protein 90 alpha family class B member 1)
- SPTBN1 (spectrin beta, non-erythrocytic 1)
- IMMP2L (inner mitochondrial membrane peptidase subunit 2)
- TXNRD1 (thioredoxin reductase 1)
- AKAP13 (A-kinase anchoring protein 13)
- LIMCH1 (LIM and calponin homology domains 1)
- MAGI2 (membrane associated guanylate kinase, WW and PDZ domain containing 2)
- GBE1 (1,4-alpha-glucan branching enzyme 1)
- VIM (vimentin)
- EZR (ezrin)
- BZW1 (basic leucine zipper and W2 domains 1)
- ZSWIM6 (zinc finger SWIM-type containing 6)
- DSPP (dentin sialophosphoprotein)
- YWHAZ (tyrosine 3-monooxygenase/tryptophan 5-monooxygenase activation protein zeta)
- HERC4 (HECT and RLD domain containing E3 ubiquitin protein ligase 4)
- TPT1 (tumor protein, translationally-controlled 1)
- SAMD4A (sterile alpha motif domain containing 4A)
- CUX1 (cut like homeobox 1)
- HOOK2 (hook microtubule tethering protein 2)
- SQSTM1 (sequestosome 1)
- CRIM1 (cysteine rich transmembrane BMP regulator 1)
- MYO10 (myosin X)
- ATXN1 (ataxin 1)
- PUM2 (pumilio RNA binding family member 2)
- ACTG1 (actin gamma 1)
- SMOC1 (SPARC related modular calcium binding 1)
- PLOD2 (procollagen-lysine,2-oxoglutarate 5-dioxygenase 2)
- ELL2 (elongation factor for RNA polymerase II 2)
- AKAP12 (A-kinase anchoring protein 12)
- PTPRG (protein tyrosine phosphatase receptor type G)
- TM4SF1 (transmembrane 4 L six family member 1)
- TOP1 (DNA topoisomerase I)
- NAMPT (nicotinamide phosphoribosyltransferase)
- LPP (LIM domain containing preferred translocation partner in lipoma)
- HUWE1 (HECT, UBA and WWE domain containing E3 ubiquitin protein ligase 1)
- ADAMTS6 (ADAM metallopeptidase with thrombospondin type 1 motif 6)
- RUNX1 (RUNX family transcription factor 1)
- PTPRM (protein tyrosine phosphatase receptor type M)
- RND3 (Rho family GTPase 3)
- VPS13D (vacuolar protein sorting 13 homolog D)
- VCL (vinculin)
- DOCK1 (dedicator of cytokinesis 1)
- VMP1 (vacuole membrane protein 1)
- MYO1E (myosin IE)
- ARIH1 (ariadne RBR E3 ubiquitin protein ligase 1)
- SERPINE2 (serpin family E member 2)
- TSC22D2 (TSC22 domain family member 2)
- MAST4 (microtubule associated serine/threonine kinase family member 4)
- PRKCA (protein kinase C alpha)
- PAFAH1B1 (platelet activating factor acetylhydrolase 1b regulatory subunit 1)
- CDH11 (cadherin 11)
- HNRNPU (heterogeneous nuclear ribonucleoprotein U)
- DYRK1A (dual specificity tyrosine phosphorylation regulated kinase 1A)
- ERRFI1 (ERBB receptor feedback inhibitor 1)
- PPP2R2A (protein phosphatase 2 regulatory subunit Balpha)
- KYNU (kynureninase)
- GPC6 (glypican 6)
- PRRC2B (proline rich coiled-coil 2B)
- TENM3 (teneurin transmembrane protein 3)
- APBB2 (amyloid beta precursor protein binding family B member 2)
- HSPA8 (heat shock protein family A (Hsp70) member 8)
- MT2A (metallothionein 2A)
- ITGB1 (integrin subunit beta 1)
- INTS6 (integrator complex subunit 6)
- PDLIM5 (PDZ and LIM domain 5)
- CXCL8 (C-X-C motif chemokine ligand 8)
- NFAT5 (nuclear factor of activated T cells 5)
- GALNT2 (polypeptide N-acetylgalactosaminyltransferase 2)
- ASCC3 (activating signal cointegrator 1 complex subunit 3)
- UBE2D3 (ubiquitin conjugating enzyme E2 D3)
- SLC38A2 (solute carrier family 38 member 2)
- BICD1 (BICD cargo adaptor 1)
- TANC2 (tetratricopeptide repeat, ankyrin repeat and coiled-coil containing 2)
- DIAPH1 (diaphanous related formin 1)
- ATP11A (ATPase phospholipid transporting 11A)
- ARL8B (ARF like GTPase 8B)
- FOXO1 (forkhead box O1)
- N4BP2L2 (NEDD4 binding protein 2 like 2)
- SMYD3 (SET and MYND domain containing 3)
- RAPGEF2 (Rap guanine nucleotide exchange factor 2)
- IQGAP1 (IQ motif containing GTPase activating protein 1)
- ENO1 (enolase 1)
- PPP6R3 (protein phosphatase 6 regulatory subunit 3)
- AHNAK (AHNAK nucleoprotein)
- IGF2 (insulin like growth factor 2)
- P3H2 (prolyl 3-hydroxylase 2)
- PTGES3 (prostaglandin E synthase 3)
- PTPN12 (protein tyrosine phosphatase non-receptor type 12)
- LMO7 (LIM domain 7)
- YTHDC1 (YTH N6-methyladenosine RNA binding protein C1)
- ABL2 (ABL proto-oncogene 2, non-receptor tyrosine kinase)
- DST (dystonin)

Decreased expression (100):
GRB10 IFIT2 IFIT3 FTL B2M LGALS3 PMAIP1 TMSB10 ZNF638 EPB41L5 DTNA CYP1B1 ZC3HAV1 LAMB3 P4HA1 LRRFIP1 KIF13B ASAP1 MBOAT2 PICALM ATOSA RBM47 ANTXR2 LCORL CEACAM5
KTN1 RPL35A ABCG1 SETD5 CEMIP C6orf132 MUC16 GLCCI1 RIGI MAML3 ISG20 S100A11 CYP3A5 LSAMP AKAP9 TMEM165 PMM2 EGR1 RAB6A SSH2 NFKBIA SEMA4B CLDN7 VEZT YME1L1
CATSPERB IFIH1 BAIAP2L1 GCC2 RPS17 RORA NEMF RSAD2 ARHGAP12 RAB2A RPL26 GOLM2 DDX60 LASP1 FTH1 CTNNA1 EFNA5 NBEAL1 RICTOR MMAB ATF6 TAF1D TLK1 ISG15 WSB1
RAB11FIP1 INPP4B SAMD9 SENP6 SUCLG2 RPL32 SLK FMN1 USP9X S100A9 SCEL GLS2 EXT1 OXSR1 SH3D19 PDE8A TNFRSF10B REPS1 TCF7L2 MBD5 PTEN SH3PXD2A RAB27B RIOK3 ATP13A3
